Organism: Homo sapiens
Source: Harmonizome dataset NIBR DRUG-seq U2OS MoA Box Gene Expression Profiles
Set type: drug perturbation
Association: gene-drug perturbation associations by differential expression of gene following drug perturbation
Measurement: gene expression by RNA-seq

Increased expression (3):
RPS9, COX7C, VPS28

Decreased expression (2):
VASN, YAP1

Set: BE-58-FC64_0.01uM
Dose=0.01uM, 1-(8-(3-Cyanophenyl)-1,7-naphthyridin-6-yl)piperidine-4-carboxylic acid, Phosphodiesterase PDE4D Inhibitors targeting PDE4D (Novartis, 9998837)
Link: https://pubchem.ncbi.nlm.nih.gov/compound/9998837
